IRF8 KO MOUSE GSE39228 CREEDSID GENE 2195
Mus musculus, Enrichr library TF Perturbations Followed by Expression

Study: GSE39228
Set type: genes differentially expressed after knockdown, knockout, mutation or overexpression of the named gene
Resource: http://www.ncbi.nlm.nih.gov/geo/

Up-regulated or higher (237):
Abhd5, Acsl1, Adgrg3, Adpgk, Agtrap, Ak2, Aldh2, Alyref, Ankrd22, Ankrd28, Anxa1, Anxa3, Aoah, Apmap, Aprt, Arhgef39, Arhgef4, Atf4, Atp2a3, Atp5mc3, Aurka, Aurkb, Bckdk, Birc5, Bora,
Brd3, Bub1b, C1qtnf12, C3, Capg, Casz1, Ccdc125, Ccdc86, Ccnb1, Ccno, Cd177, Cd63, Cd69, Cd81, Cdc20, Cdca3, Cdca7, Cdca8, Cdk2, Cdkn3, Cebpe, Cenpt, Cish, Ckap2, Ckap5,
Cldn1, Cldn15, Crispld2, Ctdspl, Ctnna1, Ctsg, Cxcl2, Cyb561a3, Cyc1, Dars1, Ddx11, Degs1, Dennd2a, Dgat1, Dnmt1, Dok2, Dpagt1, Dstn, Dtymk, Eef2, Lbp, Eif4e3, Elane, Emp3, Esco2,
Etfa, Ethe1, F5, Fbxo10, Fcho1, Fcmr, Fen1, Ffar2, Fignl1, Flot2, Fmnl2, Fntb, Fosb, Foxm1, Gas7, Gca, Gde1, Gfi1, Gjb3, Golim4, Gpc1, Gpr160, Gpr84, Gyg1, H2ac11,
H2ac12, H2ac13, H2ac15, H2ac21, H2ac7, H2ax, H2az1, H3c6, Hint3, Hmgb2, Hsd11b1, Hvcn1, Igfbp4, Incenp, Inhba, Irag2, Itgam, Kcnab2, Kif18b, Kif22, Kif2c, KIF4A, Klhl6, Kntc1, Lamtor4,
Lhfpl2, Lsm8, Ltb4r1, Ltf, Ly6g5b, Mad2l1, Manea, Mapk13, Marveld1, Mcee, Mcm5, Med16, Megf9, Mettl9, Mgst2, Mlst8, Mns1, Mogat2, Mphosph6, Mpo, Mrpl28, Ms4a3, Msantd3, Msrb2, Ncaph,
Ndufa11, Ndufv3, Nhsl2, Nkg7, Nqo2, Nr2f6, Nrp1, Nsmce1, Nt5e, Nup210, Olfm4, Olfml2b, Orc6, Orm1, Paqr7, Pbk, Pdk3, Pgp, Phlda1, Pigu, Plk1, Plscr1, Ppia, Ppm1m, Ppp3cb,
Prc1, Prkacb, Prtn3, Lars1, Rab28, Rab3d, Ranbp9, Rasl11b, Rbfa, Reck, Reep4, Rgcc, Rhou, Rnaseh2b, Rnaseh2c, Rpa1, S100a1, S1pr4, Sapcd2, Selenoo, Septin1, Septin5, Sfxn1, SGO2, Slc17a9,
Slc39a11, Slc6a12, Snhg5, Snrpd1, Snrpd3, Sp140, Spc25, Srsf5, Ssrp1, St3gal5, Stap1, Tbc1d8, Tbca, Tbcb, Tecr, Tfdp1, Thbs1, Tiam1, Tmed3, Tmem205, Tmem216, Tmem242, Tmem256, Tmem63a, Tnfaip3,
Tnfsf13b, Tnnt1, Top2a, Trappc2l, Troap, Tst, Tuba1b, Usp39, Usp5, Vcl, Wipi1, Zmpste24

Down-regulated or lower (274):
Irf1 Cbx7 Clec7a Ip6k1 Ctsz Carns1 Isg15 Asprv1 Itgb7 Pnpla2 Srgn Aqp9 Lilra6 Sell Oas2 Oasl2 Dleu2 Sertad3 Smpdl3b St8sia4 Cd86 Gpr146 Pld4 Cx3cr1 Zdhhc9
Fcgrt Mvp Abcg1 Arid5a Relb Agpat4 Ly96 Mrps28 Ly86 Myl2 Ell Tmem43 Cdc42ep2 Dck Ing4 Emilin2 Rras Cxcr1 Upp1 Cdk2ap2 H1f2 Tmem184b St3gal4 Smox Myadm
Asb2 Tmem109 Errfi1 Ogt Sbno2 Msrb1 Osgin1 Pou2f2 Tgfb1 Plek Atp1a1 Plk3 Dock2 Neat1 Tpd52 Igfbp6 Arg2 Rpl3l Acod1 Ifit2 Fcgr4 Cyth3 Lsm10 Sgms2 Bloc1s2
Pid1 H2bc9 H2bc15 Nuak2 Psap Adgre5 Haus8 Cenpv Prr5l Junb Rara Dusp5 Axl Fxyd5 Jaml Prrg2 Clec4d Btg1 Ankrd37 Zhx2 Xpo6 Arrdc4 Selplg Tnni2 Mefv
Nlrp12 Ugt1a10 Ly6e Soat2 Nlrc5 Cyp27a1 Lgals3bp Isg20 Slc46a3 Cebpb Mta3 Ergic1 Ctc1 Bst1 Spic Scnn1a Marcks Plekhm3 Ulk1 Cd300ld Csf1 P2ry6 Tnfaip2 Rtn4ip1 H4c9
Csnk1e Ppt1 Gm2a Tgm2 Zc3h12d Arfip1 Themis2 Spi1 Cd74 Samhd1 Sec14l1 Cyria Plxnb2 Il13ra1 Pdxp Slc2a1 Rsad2 Ifngr1 Snap23 Ninj1 Clec4e Klhdc2 Picalm Hmgcl Bcl3
Tlr6 Vnn3 H2bc12 Abi3 Ddit3 Egr2 Oat Foxq1 Blcap Dennd3 Klf3 Hpgd H2bc14 Ppp1r15a Sorl1 Slco2b1 Gngt2 Gbp3 Itga5 Eno3 Tnfsf14 Ube2o Apoe Pip4k2a Tpm4
Tspan2 Apobec1 Adgre1 Lst1 Ctsc P2ry13 Actb C1qa Atox1 Stk40 Ifit3 H2bc6 Lipa C1qb B9d2 Hmox1 Trim26 Chac1 Rnase6 Stk17b Ltb Preb Socs3 Rasa3 Hfe
Fyb1 Tgfbi Irf5 Ttyh3 Laptm4a Slc11a1 Csf3r Tbx6 Sfxn5 Fbxo31 Dusp16 Atf3 Retreg1 Rgs2 Sephs2 Il5 Myd88 Nupr1 Tmem51 Trpv2 Metrnl Iscu Isyna1 Tgm1 Plekho2
Mrc1 Cd300a Csf1r Syn1 Tmem38a Txnip C1qc Ifitm1 Icam1 Slc15a3 Gch1 Fgl2 Abcc3 Cass4 Slc25a33 Ccl4 Il10ra St3gal6 Pla2g7 Slc2a6 Rufy4 Irf7 Cytip Lgmn H2bc7
H2bc11 Lrrc25 Ckb Fhod1 Gcnt1 Il1b Krt86 Piwil2 Cd274 Sdc3 Slc36a3 Batf Hgsnat Trps1 Abhd4 Ap5s1 H2bc4 Map3k14 Zbtb39 Creg1 Lhx1 Arhgap18 Slc39a4 Zfp36l1
